Organism: Homo sapiens
Source: Harmonizome dataset LINCS L1000 CMAP CRISPR Knockout Consensus Signatures
Set type: gene perturbation
Association: gene-gene associations by differential expression of gene A following perturbation of gene B
Measurement: gene expression by L1000 assay

Increased expression (249):
MAGEA3, MSX1, XIC, CXCL8, PAN2, CD55, CHN1, SSBP2, GBP2, MCL1, S100A10, MAGEA12, IFI44, CXCL5, RBMS1, HOXB7, ACKR3, ASAP1, TCIM, PDE4B, TGFBI, EIF2S3, CSGALNACT1, ITGA6, LGALS13,
LRP4, GABRE, SERPINB9, NFATC3, IFI44L, PRAME, MX1, FGFR1, NBPF10, HOXC6, EGR2, SLC12A2, TBX3, CDKN1A, PTCH1, XPO7, KLF7, CXCL2, TFAP2C, MT2A, SLC6A14, CARMIL1, EDN3, TNFRSF10B, ATF3,
ANO1, DHRS2, MAGEA1, VCL, KIF5C, TMBIM6, MKNK2, HBB, GOLGA8A, BLTP2, HSPD1, LY6D, CANX, SHC1, ZYX, HSP90AA1, MT1H, PTPRG, FOXO1, CCNA2, CASP7, TUBB2B, NID1, CAV2, PCSK5,
ALDH5A1, ARAP2, RUNX3, NLRP2, ANXA1, S100A7, TCP1, EDNRB, NTRK2, NFKBIA, CCR7, PDE8A, LAMC2, RAB11FIP1, FGF13, SRSF1, PLCB4, MAGEA11, GALNT12, DLST, LRRFIP1, TPBG, HSP90B1, KLF6, DIO2,
RPN2, SLC22A4, BTG3, FZD6, SPRR3, ARNT2, MYO1C, CCL14, KRT18, CASP2, TAC1, ALDH3B2, DCTN4, IER2, SLC2A1, PRDX2, SLC5A6, ADM, EIF4G1, MT1HL1, EZR, PSAT1, MAGEA4, CNN2, IFI16,
BTN3A2, IGF2BP3, ID3, CTSC, SLC16A1, ACTB, PHLDA1, SPARC, SELL, ISG15, ELF1, ABLIM1, SCAMP1, GLIPR1, SLC35G2, KRT81, SRPX2, SET, DDX21, GABRP, EXOC5, KRT17, HEPH, CX3CL1, WIF1,
KRT7, ATP5F1B, FNBP4, ATP10B, LY75, MAP4K4, OAS2, DNAJA3, INHBB, FZD3, BAALC, HACD3, TMPRSS4, RNASET2, MMP12, HS2ST1, HHEX, TAF1D, GRAMD2B, ANXA2P2, YAP1, SNX13, CCN2, MXI1, MAT2A,
PTPRZ1, USP34, TRAF4, TAP1, CAPRIN1, PRKD3, NLGN4X, SORL1, TFDP1, WNT5A, PDZD2, HLA-B, NR4A2, DNAJC10, LCP1, GNA13, IL33R, HSP90AB1, CSAD, LAMB3, KCNN4, SCD5, LOXL2, APOBEC3A, MT1G,
RASSF2, CA2, CLDND1, OPHN1, USP15, PCBP1, HEY1, CEACAM5, CYP4B1, PSMD4, TXNL4B, BIRC3, DST, HBEGF, RPL10, TRIM22, MACF1, MMP10, ATF4, BAG3, DSG3, PARP4, GPM6B, TNFAIP2, UBE2H,
LSM5, CD99, NCF2, CDK5RAP3, THOC2, HERPUD1, LRRN3, COPA, INSR, TMEM100, HMBOX1, ID2, C8orf33, SRSF6, NELL2, USP18, SMC1A, TNC, MT1F, CXADR, RIOX2, HOMER1, RNF14, LMO2

Decreased expression (249):
IPO13, TPSAB1, SERPINF1, RNASE1, WDR7, HTRA1, PTK2B, MBL2, LCN2, BASP1, FIS1, APOD, PRKAR2B, THBS1, CXCL9, EIF1AY, ABCC4, KRAS, CRYM, TIMM22, GPX3, CTSD, MAP7, CCL19, H2BC12,
POLR2L, DIPK1A, GUCY1A1, PFN2, ASPN, H1-2, FXYD2, NOTCH1, KDM5D, CYBA, CHAC1, DEGS1, APOC1, ATP6V1D, NINJ2, RPS4Y1, ARHGAP22, NPY, GUCY1B1, PTPRD, ARMCX1, MRPS10, FASN, TIMP3, DPYSL2,
CAMP, DDAH1, NXN, GPX1, DCN, CRISP3, RCAN2, CD84, GADD45A, PLAAT4, NUPR1, PDGFRA, LTF, VAV3, AKR7A2, ISYNA1, CD177, EPHX1, ZNF91, TNNT1, FBLN1, CPSF4, NID2, PRUNE2, CILP,
PRG2, FTH1, ELN, PPP1R1A, SRPX, SNCA, TCEAL9, MPC2, FLNC, VCAM1, CLEC3B, MYB, DEFA4, PLD3, KIAA0930, JCHAIN, PEG10, UGDH, SLCO4C1, NDUFA3, IGLL1, RAPSN, TSPAN12, TRAPPC2L, AMH,
MRPL12, PYCARD, AEBP1, NDUFB7, GALNT1, NAV3, PCYT2, DPP4, ATP5MF, HDAC9, S100A9, TSPAN4, PLAAT3, C3, TECR, FAM117A, SLC38A6, GALNT14, AKR1C2, GAS6, FST, PCOLCE2, CEL, NUAK1, AMDHD2,
SIVA1, CYB5A, ENC1, EML3, HMGCS1, BAD, FXYD6, SYNE1, ALDH3A2, AKR1C1, CAPN1, PLK2, FRZB, PLN, TXNDC9, TRIB2, HMGB3, CHI3L1, OSBPL1A, LPAR1, ABHD14A, ACAT1, ADAMDEC1, CTNND1, GNG10,
AK1, PDLIM3, KCTD12, HS3ST2, ORC5, ZNF544, SLC3A1, SLC44A4, SMYD3, ZNF329, ARMC8, ING3, GPNMB, ZNHIT1, C6, UROD, PLA2G2A, DEPP1, SMAD7, ADH1B, ANGPTL2, COL6A3, SAMSN1, SCG5, TSPO,
KCNS3, LGALS2, ANXA4, STK39, ABHD6, MGAT2, VPS4B, LYN, COL6A2, MRPL23, HPN, COA3, RBX1, KCNE4, PECR, CD37, A2M, CENPU, TRAPPC6A, SLC66A2, COX7A1, RGS2, MMP9, APOC2, CREBL2,
PDGFRL, PRKCI, SLA, CCNB2, TNNT3, SPINT2, SH3BGRL, ARL4C, ITGAE, TIMM17B, ATP5MJ, ARG1, DES, DNASE1L3, ENPP1, P3H2, GEM, PPP1R3C, CA12, PAPSS2, EVI2A, B9D1, NACAD, TIPRL, P4HTM,
GHR, GPER1, ZSCAN18, CFB, EHD2, SCN3A, FGFR3, PSPH, LRRC15, ATP6V0A1, BAHCC1, NSL1, TENT5C, AKR7A3, AIF1, SFRP4, PTP4A2, ICAM2, PRKCZ, HPGDS, CHGA, LST1, PSTPIP2, RP2

Gene list: ETV4
ets variant 4.  (NCBI Entrez Gene Database, 2118)
Link: https://ncbi.nlm.nih.gov/gene/2118
